# BRD-A77164655

Organism: Homo sapiens
Source: Harmonizome dataset LINCS L1000 CMAP Chemical Perturbation Consensus Signatures
Set type: small molecule perturbation
Association: gene-small molecule associations by differential expression of gene following small molecule perturbation
Measurement: gene expression by L1000 assay

Increased expression (227):
USP14, ABHD18, COX11, PDP1, EIPR1, LINC00339, SURF1, KLHL27, RSRC1, SRI, CPNE1, RBL2, ANKRD46, CYP2A13, MRPS33, SMIM8, MAGEH1, IFT46, MIR124-1HG, C3AR1, TERF2, GTPBP8, TRAPPC2L, IFT52, ZNF430,
MYCBP, NFAT5, WSB1, ELOB, IQCK, SF3B5, SLC35E3, LMBRD1, PFN2, EIF3I, PIK3R1, HNMT, MRPL40, ZNF124, LRRC40, SDC2, MILR1, CUTC, TNFAIP8, SLC27A5, UROD, NMB, TMEM231, ACOT13, TSPYL5,
AKR1A1, POLR2G, ATP5MG, RIN2, DCAF13, PSRC1, TSFM, ITGB3BP, IQGAP2, HIBCH, NUBPL, TFB1M, CEP43, KLF9, TSPAN31, GINS1, BCKDHB, SNRPD2, SRPRB, NEDD8, BTN2A2, DNAJC16, GATD3, ATP5PO, TMEM63A,
RBM12B, PHYH, MACROD1, ST3GAL6, TMEM260, PFDN5, ELP4, ADAMDEC1, RPS21, ERO1A, ZBTB16, CCL13, C11orf71, CXCL3, UEVLD, PLPBP, DZANK1, ZNF224, PSD3, PDSS2, BRD3OS, PDCL, DYNLRB1, PLTP, DHRS7B,
PARD6A, EXTL2, RAG1, SOD2, ARMCX1, GNG7, UCHL1, PACRG, RRAGD, SNRNP25, LINC00472, CIB1, TRIM66, SPA17, SLC15A2, CEP350, YIF1A, RHAG, SLCO2B1, ZNF277, WBP1L, TLR1, MAGED1, SELENOP, NT5C2,
BBOF1, BLNK, TZMP1, LDHB, ZNF248, NDUFB3, TSPOAP1, LDAF1, MR1, PPIH, IL7, CLIC2, CSF1, DPH5, CYBRD1, MPP1, ENC1, RPL17, NDUFS4, LCMT1, SLAMF8, OXSM, NDUFB5, LETMD1, CREBL2,
RNF13, DYRK4, FPR1, ERLIN2, RTF2, SPATA7, CUL5, SCAMP1, ERGIC3, DPY19L2P2, DCTN2, MRPL49, SAXO6, MSRB1, GMPR2, CRTAM, DNAJC24, NME7, RCN2, BTK, PRELID3A, GABRB1, KCNJ8, CAPN1, MTCH2,
DNAH7, MDM2, PLPP3, BSPRY, COQ9, METTL8, MMACHC, EEF1AKMT3, FOLR2, CDK14, FHIT, COA3, PSMB3, ZNF226, RPL34, BNIP3, TPCN1, MGST3, HDDC2, GOLGA8A, ZNF133, LAMTOR3, MLXIP, RARRES1, CRYGD,
METTL5, PCYOX1, TMEM50B, APIP, ALDH1L1, NDUFB7, UFL1, STOML2, PNRC1, ITPR1, TIMM10, NFE2L2, SUCLG1, NR1H3, GULP1, GYG1, AKIP1, DAPK2, PINK1, NDUFS7, SIGLEC15, ENTPD3, SLC17A5, CRYL1, MITF,
DHDDS, MNX1

Decreased expression (334):
FEZ1 ZNF550 ASCC3 UFM1 RCVRN RBMY2FP CD93 HNRNPA2B1 EFCC1 DNAJC2 OR6A2 BPY2 CDH5 PXN ALLC CDK2 IL3 MPZ TACR3 GCM1 WNT7A SLC24A2 ACVRL1 CLDN11 NECTIN1
SLC6A9 INSL6 HNRNPAB GPR15 ABL2 CCT5 FSHR HCN4 POU3F3 PROP1 SOX18 NR5A1 HCRTR1 KRTAP9-9 ZNF81 HNRNPU ABCA12 ESM1 PRRC2C CRYBG1 ITPRID2 PRDM14 APLP2 MAPK8IP1 ITGA7
NTN1 STK10 MCL1 ZNF682 DRD3 GJA5 MYO3A CDKL5 RORB COL4A1 CRHR2 DKC1 HLA-C SLC6A4 FLNA FGF22 PPBPP2 ETS1 KCNK13 GOLPH3 KANSL3 OTUD4 CATSPERG TDRKH CARD10
PITPNM3 IL23A SMTN EWSR1 TSBP1 SPO11 OMP GRAP ZNF549 ROBO4 GFRA3 SRY MTRR ANGPT2 PBOV1 GCM2 NPBWR2 OSBPL10 BRAP DRD4 HMOX1 HSPA12A ARSA ZNF41 EIF5B
TUG1 HNRNPM TMEM109 KRTAP1-3 LHCGR SH3BP4 GRID2 FAM168B PTPRZ1 ZYX FOXRED2 PLA2G2F NARS1 OCM2 TRHR RHBDL1 SCN11A PRAMEF11 HSD3B1 ATXN2L FOXJ3 KLK10 LDHAL6B SH3BP5 ST8SIA2
IFITM2 MAP4K4 SSTR4 DOT1L ATF4 CNDP2 ABCD1 CRYBA2 P2RY4 GNRH2 MSH4 SLC6A20 NAA16 ST8SIA5 SLC25A42 IL33R XRCC6 H3-4 PDC SEMA3F EPRS1 CBX2 KDR HOXC13 IFNA21
KLF10 LRRC3 VWF JPH2 PDGFA PDE12 CDSN LINC00574 GAS8-AS1 SLC22A2 ZNF749 S1PR5 FDPS TRAF4 IL9 CYP11A1 SLC4A3 CYP2U1 FGF18 TAPBP VENTXP1 PTPRG OR2B2 CHRNB4 OR2J3
CHST3 ZNF667 CRYBA4 GPATCH2 COL4A2 SPMAP2 TCHH GADD45A NEUROG2 GJC1 PANX1 GALR1 LRTM1 IFNA1 LGALS13 ADAR FOXD3 EIF4G2 HTR7 ARAF OR1D2 DUSP7 NPVF DCC HLA-G
NDST4 GSC2 CHAC1 TSSK2 RPS6KA6 PCYT1B CBLL1 OR1A2 IQGAP1 PAX1 ADAM11 HRC WARS1 SH2B3 NEDD9 PIEZO2 R3HDM4 PPP2CA ARHGEF11 YWHAH-AS1 HK3 ARHGEF15 OR11A1 H2AP RANBP2
ARF1 C5orf22 DHX15 KIR2DL4 THSD4 HNRNPH1 SCN8A AEN ASB4 PPEF1 KCNMB2 SPRY4 ZC3H13 MIEF1 EPHB3 ITPR3 RAPGEF4 IFITM3 DRD2 GPR50 AGBL3 APOBR OTUD7B NPPA DOCK6
ASCL2 MAP7D1 CASKIN2 ATF6B ZNF471 RHBDF1 UNC93A ACRV1 VPS53 DUSP6 HTR1B FXYD7 MCHR1 OR2F2 PCDHA6 RAB30 SUPT6H SMG9 WNT10B CPA4 FBXL7 ANK3 MGST2 FUS SCRT1
PHLDA3 FOXD2 FETUB ERBB3 AVL9 SOX13 GPR25 APOL5 NCSTN OR1G1 ZFAND3 TIMM22 TGOLN2 MLLT1 PSORS1C1 RAB3B PITPNB XPOT DISC1 CA5BP1 SPTBN5 PLXNB3 IFITM1 LCN1 PROSER1
ARHGEF26 CAMK1G MC5R SOX14 FBXO24 CABP5 GDAP1 ZNF480 SLC9A3 VOPP1 NOAZFP RFPL1 CSH1 WAPL PLXND1 OR7A10 FRMPD1 CHRNE GJB4 HSD17B1 GAL3ST1 FKRP SLC7A4 COL6A2 CFP
SCN7A KCNMB3 BCAT2 IFNA5 LHX3 RAB11A OPN1SW DENND2A SLC15A3
